Organism: Homo sapiens
Source: ChEA3 benchmark signatures
Content: genes that go up after a single transcription factor is knocked out, knocked down or overexpressed (GEO study)

Genes (132):
RPL35A, BNIP3, ESYT2, MORF4L1, SLC25A6, COL5A1, PABPC1, SLC39A10, EIF3L, RPL14, FTL, TOMM20, SH3BP5, VDAC2, RPL6, RPL9P8, RPS2, RPLP0, EIF3F, BTN3A3, RPS27A, RPL5, FADS1, SLPI, RPS4X,
IGFBP3, ITGA5, GAPDH, ALPP, PDE2A, LGALS1, BNIP3L, TOP2A, PLOD2, INSIG1, RPL13A, PBX3, TM4SF1, RPS21, UBC, FOLR1, VIM, CYP51A1, RPLP1, MSMO1, RPL32, RPL15, SPTAN1, IDI1, DHCR24,
MUC16, EIF4B, RPL23, RPS23, ZXDB, TPI1, SQLE, CACNA2D1, NUCKS1, RPS6, EEF2, RPL4, RPS24, RPL7A, DDIT4, DHCR7, EIF3E, PPP1R3C, GPNMB, HMGCS1, RPS7, RPS27, NCAPD2, RPSA, RPL3,
CFL2, PCSK1, AHNAK, RPL22, FN1, FTH1, RTN3, ACLY, RACK1, QSOX1, DCN, RPS3A, RPS18, FBLN1, RPL9, SLC22A5, ENO2, ATP1B3, RPL23A, NACA, RPL27A, ARL6IP1, YWHAQ, FDPS, RPS3,
RPL17, CENPF, RPL7, TPT1, ASPM, RPS10, GLB1, ALDOA, LDLR, SLF1, HMGCR, CD109, SREBF2, LAMB3, NAP1L1, LDHB, AP2B1, EEF1G, PGK1, EEF1A1, ANLN, NPC2, RPS8, FDFT1, PEG10,
ERO1A, STMN1, HNRNPA1, RPL11, LOX, LPIN1, RPS15A

Experiment: PBX3 OE SMMC7721 HUMAN GSE71261 RNASEQ UP
